Gene list: paroxetine-3821
Species: Homo sapiens
Database: Harmonizome dataset CMAP Signatures of Differentially Expressed Genes for Small Molecules
Set type: small molecule perturbation
Association: gene-small molecule associations by differential expression of gene following small molecule perturbation
Measurement: gene expression by microarray

Increased expression (99):
ABI2, ACSL6, ADAMTSL4, ADGRB3, ADPRH, AQP7, AQP9, ARTN, ATF6B, ATP9A, ATXN2L, AVIL, BORCS6, BST1, C8orf44, CA9, CDKN1C, CHRNA6, CLDN18, CREBZF, CXCR4, DLX2, DMP1, DOK2, DOK4,
DOP1B, EFR3B, ENTREP1, FAM110D, FAM76A, FGFR3, FLOT1, FZD10, GNRH2, GOLGA6A, GSN-AS1, GSTT4, HNF1B, HPS1, ICAM5, IGSF6, INHA, ITGAX, KCND3, KLHDC8A, LAPTM5, LRRC17, LRRN3, LST1, MADCAM1,
MAPK8IP3, MED25, MUC8, MYB, NEU3, NF1, NPPA, OR2B6, PIAS2, PKD1L1-AS1, PLA2G3, PTGER3, PTPRCAP, RAB6A, RARG, RAVER2, RFPL2, RGS12, RMND5A, RNASEL, RORA, RPA4, SBNO1, SEMA4F, SH2D3C,
SIRPA, SLC1A1, SLC22A1, SLC5A2, SLC7A8, SRSF5, SSTR5, STAMBPL1, SULF1, TAC3, TBC1D1, THPO, THSD4, TM4SF4, TM4SF5, TPP1, TREM1, TRPV4, TTC21B, UBR4, VAMP5, YWHAH-AS1, ZMAT4, ZNF440

Decreased expression (100):
- ZNF573 (zinc finger protein 573)
- HROB (homologous recombination factor with OB-fold)
- RAB36 (RAB36, member RAS oncogene family)
- BCL2L10 (BCL2 like 10)
- CPZ (carboxypeptidase Z)
- HDAC11 (histone deacetylase 11)
- PPP1R14D (protein phosphatase 1 regulatory inhibitor subunit 14D)
- EN1 (engrailed homeobox 1)
- SLITRK5 (SLIT and NTRK like family member 5)
- WNT5B (Wnt family member 5B)
- POLL (DNA polymerase lambda)
- PRKCE (protein kinase C epsilon)
- MMP13 (matrix metallopeptidase 13)
- A1CF (APOBEC1 complementation factor)
- DSPP (dentin sialophosphoprotein)
- ADAMTS5 (ADAM metallopeptidase with thrombospondin type 1 motif 5)
- ERO1B (endoplasmic reticulum oxidoreductase 1 beta)
- RFPL3 (ret finger protein like 3)
- NSUN6 (NOP2/Sun RNA methyltransferase 6)
- GPR75 (G protein-coupled receptor 75)
- C14orf93 (chromosome 14 open reading frame 93)
- LRRC2 (leucine rich repeat containing 2)
- PLA2G7 (phospholipase A2 group VII)
- ZBTB22 (zinc finger and BTB domain containing 22)
- GPNMB (glycoprotein nmb)
- TNFRSF13B (TNF receptor superfamily member 13B)
- SLC3A1 (solute carrier family 3 member 1)
- ALDH3A1 (aldehyde dehydrogenase 3 family member A1)
- EPN1 (epsin 1)
- LATS1 (large tumor suppressor kinase 1)
- NFKBIB (NFKB inhibitor beta)
- ZSCAN2 (zinc finger and SCAN domain containing 2)
- ADGRE2 (adhesion G protein-coupled receptor E2)
- KRT4 (keratin 4)
- COLGALT2 (collagen beta(1-O)galactosyltransferase 2)
- GUCY1B2 (guanylate cyclase 1 soluble subunit beta 2 (pseudogene))
- DOK5 (docking protein 5)
- GNG4 (G protein subunit gamma 4)
- NDNF (neuron derived neurotrophic factor)
- COL21A1 (collagen type XXI alpha 1 chain)
- RABL6 (RAB, member RAS oncogene family like 6)
- ZNF37BP (zinc finger protein 37B, pseudogene)
- NPY6RP (neuropeptide Y receptor Y6, pseudogene)
- DUSP9 (dual specificity phosphatase 9)
- SLC44A1 (solute carrier family 44 member 1)
- DPF1 (double PHD fingers 1)
- COPZ2 (coat protein complex I subunit zeta 2)
- CCNO (cyclin O)
- SSTR4 (somatostatin receptor 4)
- STAB2 (stabilin 2)
- UNC93B1 (unc-93B1 regulator of TLR signaling)
- GAS2 (growth arrest specific 2)
- ZNF549 (zinc finger protein 549)
- TRMT44 (tRNA methyltransferase 44 homolog)
- SCML2 (Scm polycomb group protein like 2)
- APOBEC2 (apolipoprotein B mRNA editing enzyme catalytic subunit 2)
- RNF122 (ring finger protein 122)
- CDH7 (cadherin 7)
- DOC2A (double C2 domain alpha)
- TENT5C (terminal nucleotidyltransferase 5C)
- CD3D (CD3 delta subunit of T-cell receptor complex)
- DUSP2 (dual specificity phosphatase 2)
- ZNF155 (zinc finger protein 155)
- SLC6A11 (solute carrier family 6 member 11)
- SLC68A1 (solute carrier family 68 member 1)
- IFNA14 (interferon alpha 14)
- CHRDL1 (chordin like 1)
- LYRM9 (LYR motif containing 9)
- STEAP4 (STEAP4 metalloreductase)
- ZNF205 (zinc finger protein 205)
- SLC22A5 (solute carrier family 22 member 5)
- EGFL7 (EGF like domain multiple 7)
- NCALD (neurocalcin delta)
- SLAMF7 (SLAM family member 7)
- ARMCX4 (armadillo repeat containing X-linked 4)
- FAAP100 (FA core complex associated protein 100)
- OXCT2 (3-oxoacid CoA-transferase 2)
- DDX51 (DEAD-box helicase 51)
- PLXNB3 (plexin B3)
- NPFFR1 (neuropeptide FF receptor 1)
- UNC119 (unc-119 lipid binding chaperone)
- RFPL1S (RFPL1 antisense RNA 1)
- PDK4 (pyruvate dehydrogenase kinase 4)
- P2RY6 (pyrimidinergic receptor P2Y6)
- CLEC4E (C-type lectin domain family 4 member E)
- PADI1 (peptidyl arginine deiminase 1)
- PLAG1 (PLAG1 zinc finger)
- CHRNA9 (cholinergic receptor nicotinic alpha 9 subunit)
- ETV6 (ETS variant transcription factor 6)
- KRT31 (keratin 31)
- PLEKHO2 (pleckstrin homology domain containing O2)
- RLN1 (relaxin 1)
- MUC3A (mucin 3A, cell surface associated)
- CPNE7 (copine 7)
- ZNF639 (zinc finger protein 639)
- ST6GALNAC2 (ST6 N-acetylgalactosaminide alpha-2,6-sialyltransferase 2)
- SLC2A9 (solute carrier family 2 member 9)
- SYCP2 (synaptonemal complex protein 2)
- NPIPB3 (nuclear pore complex interacting protein family member B3)
- SLC22A4 (solute carrier family 22 member 4)
